# CPC016 MCF7 6H-kenpaullone-10.0

Organism: Homo sapiens
Source: Enrichr library LINCS L1000 Chem Pert
Set type: genes differentially expressed after treatment with a drug or compound
Resource: https://clue.io/

Up-regulated or higher (26):
ADH5, AMDHD2, ANO3, APOE, ART3, BNIP3L, CCNH, CCR9, CDK6, CELF2, COLGALT2, DNAJC15, FGFR4, FRMD4A, FZD7, GYS1, KIRREL1, MAPKAPK2, MTCL1, PRKG1, RECK, RRP1B, RTN3, SH3BP5, TIPARP,
TSR3

Down-regulated or lower (45):
DUSP4, BECN1, DBH, APBA1, TJAP1, CD7, CNOT8, ITGA2, AGK, ELSPBP1, APEH, DNTTIP2, AGXT, CPNE6, ASIC2, OXCT1, BCL2, DCPS, COPS8, ADK, ATXN7L1, BEX4, CCDC81, FPGS, HCG4B,
ADAMTS7, LILRB3, CTTN, IFI44L, TIAM1, ARID3B, GAPVD1, CHD7, CCDC33, CDV3, AMPD1, AMPD2, CCDC40, PDE4DIP, BTBD3, BAHD1, APOC1, EN1, DUT, ABCC8
